Organism: Homo sapiens
Source: Enrichr library Gene Perturbations from GEO
Set type: genes differentially expressed after knockdown, knockout, mutation or overexpression of the named gene
Resource: http://www.ncbi.nlm.nih.gov/geo/

Up-regulated or higher (278):
RPL23A, HLA-C, GLRX5, TOMM7, HLA-E, VPS28, DCTN3, DAZAP2, ERGIC3, LRRC8D, EIF3E, OXA1L, H1-0, ALOX5AP, ANXA5, SLPI, RPS21, PPP1CA, VKORC1, IFITM2, CREB3L2, SET, RPL18A, RPL10A, MMD,
RPS15A, RPSA2, TUBA1C, IL6R, PSMB4, RPL28, LGALS1, AGT, IFITM3, S100A4, FCER1G, RPN2, SPCS1, IPO7, EEF1DP1, CCND3, RAC2, RPS4X, RPS17, ARMCX6, DYNLRB1, RAC1, CORO1A, HNRNPA1P50, EMC7,
RPS23, RPS9, RPS29, HLA-B, BZW2, PSMA5, EIF3CL, RPL34P27, RNH1, RPL36AL, GAPDH, CTSA, RPL7A, ATP6AP1, CNBP, NCOA4, MT1F, EIF2D, DYNLT1, SEC11A, PBK, CDK4, TMEM147, TUBB4B, LOC728672,
ATRAID, UQCRC1, RPL15, TUBA1B, NDUFA13, HMGB1, EIF1, ETFA, SLC25A6, PSMA4, CALM2, APH1A, SELENOT, RPL12, IGBP1, FBL, PABPC4, PPA1, DENND4B, RPS18, LMBRD1, ATP6V1F, RPL10, RPL9, DHCR24,
SNRPB, SHMT2, RPL32, RPL13A, PTDSS1, POLR2G, NSMAF, LRRC59, NOP53, CKS1B, USP14, MAPK6, TNPO1, C1orf54, BLCAP, WARS1, HNRNPA1, CCT7, C5orf15, SSR2, EEF1G, NME1, EEF2, PUDP, QARS,
CMPK1, RRAGA, ATF4, ROBO1, UQCRQ, ATP6V0B, PDCD10, PSMC3, EIF3L, PPIB, NPM1, RPS13, PPT1, RPL35, ITGB2, RPL41, WSB2, RPS6, SNHG32, CARS1, ATP5MC3, H4C3, CAPG, HAUS4, TAPBP,
HLA-A, SLC25A3, NME1-NME2, RTN3, COXFA4, RPS20, PSMB9, NDUFS2, CHCHD2, LAPTM4A, RRAGD, RPS28P4, SUCLG1, MT2A, RPS19, HSD17B10, NDUFB2, BEX3, EPRS1, ATP6V0D1, TXNL1, EIF3F, RPS4XP7, MRFAP1L1, LSM2,
COX6C, ENO1, MCM2, NACA, BUD23, MX1, TIMM8B, SEPHS2, CCNB1IP1, ISG15, KARS1, TMED10, RAP1A, EEF1B2, RPL21P119, EEF1A1, RPL14P1, ANP32B, F8A1, EIF4EBP1, RPL18, TMEM258, GNAI2, EBNA1BP2, HMBS,
MAT2B, H1-10, SF3B5, HIGD2A, AP1S2, BACE1, RPL3, RPL22, RPS16, RPL3P7, SRPRB, ATP5F1B, FAU, TOMM20, HEXB, RPL39, EEF1D, GARS1, LAPTM4B, TYMS, ACTN1, CKAP4, AHCY, BAG6, SMC1B,
LIPA, ATP1B3, PHGDH, MEIS3, HSPD1, TYROBP, RPS10, COX7A2L, RPL4, SRM, UBE2C, MTCH1, UQCRH, CDC20, AARS1, AP2S1, TXNIP, CHMP3, ID2, M6PR, RPS5P8, PCLAF, TUBB, RPS14, CCT5,
RPL29P5, RPL31, NDUFV1, RPL13AP6, DDOST, VAMP8, RPS3A, BASP1, PHB2, RPS3AP5, COX8A, NIBAN1, GSTM3, CCZ1, SLC25A5, OPHN1, ASH2L, SPCS2, ADSL, LAMTOR5, RPL17, SMC3, RPLP0P6, CCNG1, GSN,
SHOC2, ADAR, RRM2

Down-regulated or lower (322):
TOP2B, CRIP1, IGF2BP2, NUCB2, NBPF11, BAZ1A, UBE2N, VLDLR, TDG, CDC23, FDPS, TAX1BP1, FUS, CNOT7, TASL, UBB, MGST3, ABCD3, MRPL23, ATP5F1E, FUT4, CMTM6, RPL36A, MLEC, ADI1,
NPIPA1, APEX1, ATP5PB, ITM2B, FNTA, NID1, MYL12B, HSPA5, HDAC1, GLUL, NFYC, NDUFB11, MACROH2A1, UBL5, CAP1, PRDX1, LOC645094, UQCR11, DCAF6, UBA2, PPP1CC, SLC30A9, ZMPSTE24, SFPQ, TENT5A,
COX7B, ALDH2, SNRNP25, MFSD1, C11orf58, DENND10, H3P16, ZNF146, LOC643287, CEBPA, RPS8, DHRS9, TNKS2, ARHGAP15, OAT, DYNC1I2, APLP2, TOP1, ZFP36L2, FTH1, VCL, HSD17B4, GOLGA8A, RTCA, NCAPG,
EIF4G2, SSB, NDUFB1, YWHAB, NOTCH2NLA, ACTR2, AZU1, PAPOLA, RNASET2, COMMD3, TOPBP1, USP47, UBE2J1, PDIA3, TPP2, ACTR3, HSPE1, RHOA, HDGF, SUB1, SLC38A2, RPL14, KRCC1, RNF138, COQ8A,
DDX5, VIM, BTAF1, SF3B1, CFL1, DEGS1, IRF8, SNX3, MYC, HNRNPK, RAB5IF, PHIP, PTEN, ZNF91, GNG10, S100A6, CAT, KHDC4, EDF1, CTSZ, PTBP1, RPS15, SEL1L3, CITED2, RBMX,
THBD, DNAJC2, TRMT112, MIF, SNRPG, TMEM59, ATP5PF, OAZ1, RAP1B, PSME2, MATR3, IRAK1BP1, NBPF15, ACTB, YWHAZ, NXT2, MNDA, RPS27L, RBPJ, ATP6V1G1, ZNF207, TPTE, TPR, SLC38A1, CTSG,
TMA7, XRCC6, SERBP1, SRSF3, PLAC8, NRDC, COPB1, PECAM1, LDHA, SF3A3, OLA1, DLSTP1, RGS19, ITPR1, DNAJC9, RPL24, RPL6, RPL37, TDRD7, SARAF, LOC399491, RPL30, RLF, ANP32E, CCT8,
LSM6, ASS1, GLUD1, ABCE1, ANXA4, CHI3L1, PTENP1, CYCS, HNRNPDL, IL17RB, UBE2E1, RPLP1, CALCOCO2, PIK3CB, SRSF2, STK26, ZFR, RPS27, ANXA1, ATP5MF, GNAQ, LUC7L3, PDCD4, TARS1, RAB27A,
TNPO3, SRGN, MRPL9, LMNB1, HMGN2, IARS2, NDUFC1, EIF2S2, ACADM, GPX1, GSK3B, CANX, ERP29, SRSF1, LOC653972, VAPA, ELAVL1, AHCTF1, TCERG1, PRR13, HERC2P2, NDUFV2, VDAC3, RPL29, AGPAT5,
CFD, TAF9, CLIC4, ELANE, HNRNPA2B1, EIF3H, SACM1L, YBX1, DCTN6, TGFBI, SRP14, ATP5ME, CEP15, ODC1, FTL, CDC50A, RUBCNL, ZC3H11A, TSPAN3, CLIC1, MS4A3, S100A11, MCM6, RBM39, UGP2,
SINHCAF, TM9SF2, FCGR1BP, RFC4, TMSB4X, CSNK1A1, ATP6V1A, TMSB10, SATB1, RPL19, EIF4A2, HNRNPH1, LCP1, BTG1, SLC39A6, TRMT5, SOD1, IRS2, PRDX6, PTMA, BRD3, SRP9, PSMA3, RAN, GLO1,
ESD, SNRPE, COL9A2, PTPN12, EIF4G3, LMO4, CLNS1A, TEX30, CEP170, GOLGA8EP, H3P6, USP9X, SERPINB2, WDR26, SKP1, H2AZ1, DECR1, SULT1A1, PABPC1, TMEM123, TPT1, PIKFYVE, NPIPA2, PRICKLE4, NFE2L2,
PRPF3, HMGN3, EIF4H, LYST, ARHGDIB, FTH1P5, UBE4A, SCAF11, GTF2B, MRPL15, DBF4, CCT3, ERGIC2, RAB13, TIMP3, PPIA, ECH1, MYL6, RAB6C, PFDN6, CES1, CASP8AP2

Set: GSK3B KD human GSE35200 sample 210
Study: GSE35200
